MGS14 Rat extraocular age28d v birth PMID 15138310
Rattus norvegicus, Enrichr library SysMyo Muscle Gene Sets

Study: PMID:15138310
Set type: genes differentially expressed in disease samples or models against controls
Resource: http://sys-myo.rhcloud.com/

Up-regulated or higher (124):
Pdha1, Gadd45a, Myoc, Ndufb2, Plaat3, Got1, Myh13, Fh, Afdn, Suclg1, Pvalb, Sdha, Ndufa8, Snrpn, Mapk12, Vdac1, Uqcrc2, Cpa1, Mpz, Ndufs8, S100a1, Sod3, Pygm, Ces1d, Cox5b,
Ndufs7, Pdhb, Slc2a4, Ndufb3, Ndufa5, Etfdh, Lyz2, Ndufb11, Fabp4, Mdh2, Mtch2, Vegfb, Capn3, Aldh1a1, Grb14, Atcay, LOC100365047, Cd74, Pgm1, Klf9, Pdp1, RT1-Db1, Tango2, Atp5f1d, Dlat,
Egln3, Acsl1, Acadvl, Mybpc2, Lpl, Myh2, Acadm, Pfkm, Tuba4a, Tle5, Serping1, Mapkapk3, Eno3, Higd1a, ATP5JPDK4, Ndufa9, RT1-Bb, Bckdhb, Ampd3, Coa5, Atp1b1, Me1, Mfn2, Got2, Ube2b,
Ndufb5, Mrpl38, Vegfa, Ccng1, Hspb6, Prkaa2, Chrne, Hsd11b1, Cs, Mdh1, P2ry2, Cpt2, Pdk2, Ldhb, Slc25a11, RT1-Da, Fabp3, Hif1a, Atp1a2, Scd, Hadhb, Timm17a, Ech1, Fxyd1, Smpx,
Myh6, COX7BNDRG2, Pxmp2, Sod2, Nampt, Dnaja4, Ak4, Slc16a3, Cyp27a1, Cox8b, Pgk1, Ndrg4, Fmc1, Plpp3, Ndufb6, Ivd, Ndufv2, Tfrc, Aqp1, Vamp5, Myh7, Scn1b, Idh3g, Ndufs1
